Set: K562 RESMINOSTAT 1ΜM 24H
Species: Homo sapiens
Database: Enrichr library Sciplex Drug Perturbation Signatures 2025
Set type: genes differentially expressed after treatment with a drug or compound
Resource: https://jaspar.elixir.no/

Up-regulated or higher (499):
ABCB10 ABHD2 ABL1 ACSM3 ACTG1 ACTR3 ACVR1 ADAMTS14 ADCY6 ADGRB3 ADGRL1 ADGRV1 AFTPH AGAP3 AHCYL1 ALDH1A2 ALKBH5 AMN1 ANAPC1 ANKH ANXA1 ANXA4 AP1S2 AP2M1 APLP2
APTX AQR ARFGAP3 ARHGAP17 ARHGDIA ARIH1 ARL8B ARMC1 ARRB1 ASAP1 ASCC1 ASH2L ASPM ATG10 ATG12 ATP11B ATP1A4 ATP6V0A1 BBX BICD1 BMP2K BMS1 BRIP1 BSG BST2
BTBD9 CA8 CALU CAMKMT CAMTA1 CAP1 CAPZB CASS4 CAVIN1 CBL CBR4 CCDC142 CCDC57 CCND3 CCNY CD164 CD2AP CD44 CD47 CDC27 CDC42BPA CDK6 CDYL CELF2 CEP57L1
CERS4 CERS6 CFAP161 CHD7 CHPT1 CLCN5 CLPX CLSTN1 CLTCL1 CMBL CNIH4 COL1A1 COPB2 CORO1C CORO2A CPEB4 CSNK2A2 CSPP1 CTCFL CTSB CTSH CYSTM1 DCAF5 DCAF7 DEK
DGKH DIAPH1 DIPK1A DMD DNAJB14 DNAJC1 DNAJC11 DNASE1 DNM1 DOCK2 ECE1 EEF1A2 EEF2 EEF2K EIF2A ELAPOR1 ELAPOR2 EML2 EML4 ENO1 ENPP3 EPHB6 ERC1 ERGIC1 ERO1B
EXOC3L2 EXOC4 EXOC6 EXOC6B EXPH5 F8 FAM117A FAM178B FARSB FBXW7 FGD6 FLNA FLNB FLT1 FOXK1 FOXP1 FRMD3 FRYL FTH1 G2E3 G3BP2 GAB2 GABBR1 GABRG3 GAD1
GALNT6 GAPDH GATA1 GCC2 GLO1 GLUL GMDS GMEB1 GMPR GNGT1 GORASP2 GPATCH8 GPC5 GPR75-ASB3 GRB10 GSE1 GSR GTF2IRD1 GYPE HADHA HBE1 HBG1 HBG2 HDAC4 HELZ
HIBCH HIC2 HIP1 HLTF HM13 HMGN1 HNRNPA1 HNRNPC HNRNPUL1 HSP90B1 HSPA4 HSPG2 HYCC1 IARS1 IGF2R IL6ST INPP4A IQGAP2 ISG20L2 ITGA5 ITPR1 ITPR2 KAZN KCNN1 KDM5B
KHSRP KIAA1958 KIF13B KIF20B KIF5A KIZ KLHDC4 KRT18 KRT8 KTN1 LAPTM4B LGALS1 LIMA1 LIN52 LINS1 LITAF LOC112694756 LRBA LRRC40 LRRC4B LSM2 LTN1 MACO1 MAML2 MAML3
MAN1A1 MAP1B MAP3K14 MAP3K20 MAPKAPK2 MARK3 MBNL2 MDC1 MDM4 MECOM MED13L MEF2A MEF2C MFGE8 MGA MGST3 MKLN1 MRC2 MRPL13 MRPS27 MRPS34 MSH2 MSN MTCL2 MYADM
MYB MYEOV MYO3B NAA40 NALF1 NAP1L1 NAV1 NBR1 NDUFS1 NEBL NECTIN2 NEK7 NES NFATC2IP NIPBL NLRP1 NME7 NOL4L NOSTRIN NPAS1 NPRL3 NSMCE2 NSRP1 NUDT3 NUP153
NUP155 OAZ1 OSBP OSBPL6 OSBPL8 P3H1 PBX3 PCMTD1 PDCD6IP PFKFB4 PFKP PGK1 PICALM PIGC PIK3C2A PIK3CB PITPNM2 PITX1 PKM PKNOX1 PKP4 PLD3 PLEKHA4 PLEKHA5 PLEKHH2
PNPLA8 PNPT1 POLR3G PPARGC1B PPIB PPIG PPM1E PPP1R12B PPP3CA PRELID2 PRKCA PRKCB PRRC2A PSMD1 PTK2B PTPN12 PTPRF PYDC1 R3HDM1 RAB11FIP1 RAB11FIP3 RABGAP1 RABGAP1L RAD51B RAI14
RALA RALGPS2 RANGAP1 RAP1B RBM20 RCOR3 RELN REPS1 RERE RFX7 RHAG RHCE RHOBTB3 RHOQ RICTOR RIPOR3 RNF138 RNF144A RNF168 RNF4 RNGTT RPL12 RPL13A RPL14 RPL15
RPL19 RPL23 RPL32 RPL37A RPL39 RPLP1 RPLP2 RPS11 RPS13 RPS18 RPS2 RPS3 RPS5 RRAD RREB1 RTN3 RTTN RUNX1 RYR1 SAMD1 SAMD4A SAMHD1 SCAMP1 SCAND3 SCAP
SCG3 SCN9A SEC11A SEL1L3 SEPTIN6 SEPTIN8 SERBP1 SFTPA2 SH3KBP1 SHPRH SKIC3 SLC20A1 SLC22A23 SLC25A12 SLC2A13 SLC2A3 SLC35D4 SLC39A7 SLC39A9 SLC43A3 SLC5A3 SLCO2B1 SMG7 SMIM8 SMYD3
SND1 SNTB2 SNX9 SORBS1 SORCS1 SORT1 SOS1 SPG11 SPG7 SPIRE1 SPTAN1 SPTBN1 SPTLC2 SRPK2 SSB ST6GAL1 ST8SIA6 STAU2 STK4 STON2 STT3A STYXL1 SUB1 SUFU SUGCT
SUMO1 SUSD1 SYNCRIP SYP TACC1 TARS2 TBC1D32 TBCK TBL1X TCF7L2 TERF1 THRB THUMPD2 TIMP1 TLK1 TLN1 TMED9 TMEM120B TMEM135 TMEM164 TMEM38B TNFAIP8 TNFRSF1B TNRC6A TNRC6B
TOP1 TOP2A TOR1AIP2 TPI1 TPT1 TRIM27 TRIM28 TRMT112 TRPS1 TSC22D1 TSPAN5 TTC3 TUBA1B TUBA1C TUBB TUSC3 UBE2E2 UBE3C UBL4A UBR5 UGCG USP8 VIM VPS54 WDR44
WWOX WWP1 XPR1 YES1 YIF1B YME1L1 YY1 ZCCHC7 ZFP36L1 ZHX3 ZMIZ1 ZNF124 ZNF277 ZNF281 ZNF367 ZNF385A ZNF609 ZNF706 ZNF717 ZNFX1 ZNHIT1 ZSCAN12 ZSWIM6 ZYG11B

Down-regulated or lower (499):
AATF, ABCC4, ACACA, ACAP2, ACBD6, ACSS2, ACTN4, ADAM17, ADARB1, AFG1L, AFG2A, AIG1, AK1, AKAP9, ANAPC10, ANKFY1, ANKRD11, ANKRD17, ANP32A, ANTXR2, AP2A2, ARFGEF2, ARHGAP11A, ARHGAP11B, ARID1A,
ARID1B, ARID4B, ARL15, ASH1L, ASXL1, ATAD2B, ATAD3B, ATF7IP2, ATP2A2, ATP5F1C, ATXN2, ATXN7L1, AUH, AUP1, AVL9, BAG6, BAZ1A, BAZ1B, BAZ2B, BICRAL, BIRC6, BMPR1A, BPTF, BRAF, BTF3L4,
BUB1B, BZW2, CANX, CBX5, CCAR1, CD46, CDC25C, CDK13, CDKAL1, CDR2, CELF1, CENPP, CEP135, CEP170, CEP85, CEP85L, CFH, CHD4, CHD9, CHKA, CLASP1, CLASRP, CLIP1, CNOT1, CNOT10,
CNOT4, CNST, COG5, COG7, CORO1B, CPED1, CPSF7, CRADD, CRKL, CRPPA, CRTC1, CSDE1, CSNK1A1, CTBP2, CTNNBIP1, CUL2, CUL4A, CUX1, CYRIB, DCAF6, DCUN1D1, DEAF1, DENND1A, DHX30, DIP2B,
DIS3L, DLG1, DLGAP3, DNAJC9, DNASE2, DNM2, DPP8, DPY19L3, DROSHA, DYNC2I2, DYRK1A, ECPAS, EFTUD2, EHMT1, EIF2AK1, EIF2AK3, EIF2B3, EIF2S1, EIF3E, EIF3J, EIF4G1, EIF4G3, ELF2, ELP4, EMP2,
EMP3, ENOX2, ENSA, EP300, EPC2, EPRS1, EPS15, EPS15L1, ERGIC3, ESF1, ESYT1, EZH2, FAF1, FAM120A, FAM13A, FAM193A, FANCA, FANCD2, FANCI, FAR1, FASN, FBXO11, FBXO28, FBXO42, FDPS,
FLOT1, FNDC3A, FNDC3B, GALNT2, GALNT5, GAPVD1, GART, GATAD2B, GBE1, GFPT1, GGA2, GLYR1, GNAS, GNPDA1, GOLM2, GRID1, GSK3B, GTF2H3, HDAC8, HEATR1, HECTD4, HERC4, HIPK2, HLCS, HMGCR,
HMGCS1, HNRNPU, HP1BP3, HS3ST3A1, HSF1, HSP90AB1, IDE, IGF2BP1, IGF2BP3, IMMP2L, INO80, INTS8, IPO7, IPO9, IQGAP1, ITCH, ITFG1, ITFG2, ITGB1BP1, JAK2, JMJD1C, KANSL1, KAT6A, KCTD11, KDM2A,
KDM3B, KDM6A, KIAA0232, KIF13A, KIF2A, KLHDC10, KLHL24, KMT2A, KMT5B, KPNB1, LARP1B, LARP4, LARS1, LDLR, LEPROT, LIN28B, LIN9, LONP2, LPIN1, LRIF1, LRP12, LRPPRC, LSM14A, LUC7L, LUZP1,
LYN, MACF1, MAPK1, MAPK14, MAPK6, MAPKAP1, MARK4, MAST4, MAU2, MBD5, MBNL1, MBTPS1, MEIS2, METTL15, METTL8, MGAT5, MKI67, MLLT10, MON2, MRRF, MSI2, MTCH2, MTFR1, MTHFD1L, MTHFR,
MUSK, MVD, MYO9A, MYO9B, MYSM1, NAMPT, NAP1L4, NCOA2, NCOA3, NCOA4, NCOA6, NCOR1, NF1, NFAT5, NFATC2, NFE2L2, NFYC, NIBAN1, NKTR, NLN, NMT1, NNT, NOL10, NOP58, NOSIP,
NPEPPS, NPM1, NR2C2, NR3C1, NR6A1, NRF1, NSD1, NSUN4, NUDC, NUF2, NUP107, NUP160, NUP188, NUP210, NUP214, NUP98, OGDH, OSBPL3, OSBPL9, OXNAD1, P4HA1, PABPC1, PAFAH1B1, PAIP2, PAN3,
PARD6B, PARK7, PARN, PARP4, PBRM1, PDLIM5, PDS5A, PDSS2, PDXK, PEX14, PHACTR4, PHF19, PHKB, PHTF2, PI4KA, PIAS2, PIBF1, PITRM1, PKIB, PKN2, PLCD1, PLCL1, PNISR, POGZ, POLE,
POLG2, POLK, POM121C, PPIP5K2, PPM1G, PPME1, PPP1CB, PPP2R5A, PPP2R5C, PPP5C, PPP6R2, PPP6R3, PRKAR1B, PRKCI, PRMT3, PRPF40A, PRR11, PRR14L, PRRC2B, PSMA1, PSMD5, PSME4, PSPC1, PTK2, PTPRA,
PUM1, PUM3, PUS7, QSER1, RAB22A, RAB6A, RABL6, RANBP10, RARS2, RBBP4, RBBP6, RBM6, RC3H2, RCC1, RCSD1, RFC2, RFWD3, RHOT1, RNASE3, RNF149, RPL23A, RPL27A, RPL30, RPLP0, RSBN1L,
SATB2, SCAF8, SEPTIN9, SESN2, SETD2, SFPQ, SIK2, SLA2, SLC20A2, SLC25A21, SLC25A37, SLC38A1, SLC7A11, SMARCAD1, SMARCC1, SMC6, SMIM44, SMYD2, SNAP29, SNRPD2, SNX13, SNX29, SOAT2, SON, SOX5,
SPATS2, SPIDR, SPTBN2, SRRM2, SRSF4, SS18L1, SSBP3, ST3GAL3, STAG2, STK11, STK24, STXBP5, SUGP2, SUSD6, SUZ12, TAF15, TAF1D, TAOK1, TAOK3, TAPBP, TASOR2, TCAIM, TCF12, TCF25, TEC,
TET1, TFPI, THADA, THOC2, THRAP3, TIMM23, TMEM165, TMEM209, TMEM245, TMEM87A, TMPO, TNPO3, TP53, TPP2, TPR, TRIM24, TRIM5, TRPC4AP, TSC22D2, TTC17, TTC21B, TTC28, TTC7B, TXNRD1, TYW1B,
UBE2D3, UBE2R2, UBE4B, UBN1, UBP1, UBR4, UNC13D, UNKL, UQCRH, USO1, USP34, USP37, USP47, USP49, USP9X, UTP4, VHL, VPS35L, VTI1A, WASF2, WDFY3, WDR12, WDR26, WDR33, WDR70,
WWC2, XKR3, XRCC2, XRCC5, XRN1, XYLB, YARS1, YY1AP1, ZBTB35, ZCCHC8, ZFAND3, ZFC3H1, ZFPM2, ZFR, ZMYND8, ZNF106, ZNF207, ZNF217, ZNF280D, ZNF292, ZNF407, ZNF445, ZRANB2, ZZZ3
